Vdr (DataSet_11_175)
Mus musculus, KnockTF

Method: differential expression after knockdown or knockout of a transcription factor or cofactor; direction is not given

Most changed genes, in the source's order (200):
Wfdc12, Fetub, Acoxl, Serpinb3c, Arg1, Stfa2, Serpinb3a, Pde1b, Gng13, Smim48, Krt78, Adh7, Cyp2g1, Pls3, Socs3, Socs2, Tlr2, Aox4, Trex2, Mc5r, Serpinb3b, Agpat2, Scd2, Gan, Sprr1b,
Lpl, Tdh, Cuzd1, Stfa3, Xlr4a, Tgm2, Rpl29, Cntn1, Nfe2, Ephb1, Tm4sf5, Kif21a, Gm2a, Gsn, Fabp5, Hba-a1, Sprr2d, Ahsg, Grhl3, Chchd7, Elovl6, Ckb, Ywhab, Cox6c, Mrgprb3,
Uqcrb, Mgst1, Kctd5, Lipn, Phf2, Cyp2f2, Vcl, Hmox1, Nt5e, Rptn, Timm8a1, Erdr1x, Ptpn21, 4930453N24Rik, Slc5a8, Kctd12, Sec61g, Defb14, Faah, Rgs10, Susd2, Taf13, Arg2, Zfp263, H6pd,
Mad2l1, Epgn, Krt80, Cetn3, Sdf4, Igf2, Prf1, Panx3, Klk6, Ddhd1, Slc25a3, Hdhd3, Nckipsd, Pdzk1, Dsc3, Cidea, Serpinb3d, S100a10, Myl1, Usp33, Dstn, Rgs9bp, Xcl1, Entpd4, Ccnb1,
Defb6, Fhl2, Icmt, Abcg4, Zbtb33, Gm1943, Dpp4, Kctd2, Ide, Hmgcs2, Ptges, Bcl6, Tax1bp1, Cenpb, Pdrg1, Klk9, Dgat1, Krtap13-1, Hmgn2, Ercc5, Ccnd2, Krtap16-3, Lamp2, Hace1, Cops5,
Ivl, Bglap2, Cstf2, Slc25a17, Or13a24, Gnpda2, Tomm34, Pros1, Smpdl3a, Slc22a4, Tnfaip8, Cpa4, Rab11a, Rps25, Cenpa, Atad1, Npc2, Axin2, Ctnnb1, Lrp11, Nkd2, Capza1, Lipk, Mrgprb2, Ifngr2,
Zfp639, Cdk5r1, Nuak1, Cbx2, Gpld1, Hsd3b2, Mtf2, Them5, Sgpp2, Ttyh1, Ifi30, Ovol1, Mrpl2, Gldc, Dtymk, Pnpla5, Padi1, 1700025G04Rik, Akr1c18, Srp14, Blnk, Scel, Eppk1, Crat, Ccne1,
Pex39, Notch4, Sostdc1, Rpl35a, Ifitm2, Tnfrsf22, Gata6, Calr, Serpinb6c, Fgf22, Cd59a, Top2a, Camk1, Cmtm8, Atp12a, Idh3b, Cul1, Adam3, Mt4, Areg, Usp3, Or11h23, Gnptab, Mrps18c, Cept1
